vincristine homo sapiens gpl570 gse7556 chdir
Homo sapiens, Enrichr library Drug Perturbations from GEO 2014

Study: GSE7556
Set type: genes differentially expressed after treatment with a drug or compound
Resource: http://www.ncbi.nlm.nih.gov/geo/

Up-regulated or higher (403):
4933409G03RIK, ABCB1, ACTB, ACTG1, ACTN1, ADAM9, ADAMTS1, AHCY, AIG1, ALCAM, ALKBH7, AMIGO2, ANXA4, ANXA5, AP2S1, APP, ARF4, ARL8B, ATP5F1E, ATP6AP2, ATP6V0D1, ATP6V0E1, AXL, B2M, BABAM2,
BBLN, BRD3OS, BRK1, BTF3, C19orf33, CALD1, CALM2, CAPG, CAPNS1, CAV1, CAVIN1, CCN1, CCNB1, CCNG1, CCNH, CCNI, CD24, CD44, CD47, CD63, CD70, CD81, CD99, CDA, CDC42,
CDIPT, CDK2AP1, CEBPD, CFL1, CIAO2B, CIBAR1, CITED2, CLEC18C, CLIC3, CLIC4, CLTA, CNN2, CNN3, COL12A1, COL1A1, COL1A2, COL5A1, COMMD6, COPB1, COPE, COTL1, COX4I1, COX6B1, COX7CP1, CPNE2,
CRA, CRTAP, CSRP1, CSTB, CTNNB1, CTSA, CTSB, CUEDC2, CUTA, CYB5R3, CYBRD1, DALRD3, DAPK1, DCTN2, DCTN3, DKK3, DNAJC15, DPYSL2, DSTN, DUSP1, DYNLL1, DYNLRB1, EDF1, EDIL3, EEF1D,
EEF2, EFEMP1, EGR1, EHD2, EIF3CL, EIF3F, EIF3G, EIF3L, EIF4A2, ELL2, EMC3, EML3, EMP3, EXT1, EZR, F3, FABP5, FADS3, FAU, FDFT1, FEN1, FHL1, FHL2, FLJ22536, FLNA,
FLRT3, FN1, FOSL2, FRMD6, FSTL1, FTH1P5, FTSJ1, FXYD5, GABARAP, GAPDH, GLTP, GNA11, GNAS, GNG11, GNG12, GPX1, GSN, GSTP1, GTF2H5, H3P6, HEG1, HLA-A, HLA-B, HLA-C, HLA-E,
HLA-F, HLA-G, HNRNPA1P27, HOXB2, HSBP1, HSPA1A, HSPA8, HSPB1, HUWE1, IFITM2, IFITM3, IGFBP7, IMPDH2, IRF2BP2, ISCU, ITGB1, ITM2B, JUND, KARS1, KDELR3, KRT18, KRT8, LAMP1, LAMP2, LAPTM4A,
LAPTM4B, LASP1, LDHA, LGALS1, LOC388344, LOXL2, LTA4H, MACROD2, MAP2K2, MAP4, MAPRE1, MARCKSL1, MICAL2, MICOS13, MLPH, MRLC2, MRPL33, MRPL41, MRPL51, MSN, MT1F, MT1G, MT1H, MT1HL1, MT1X,
MYH9, MYL12A, MYL6, MYLK, NAP1L1, NDUFA11, NDUFA12, NDUFA13, NDUFA3, NDUFAF3, NEK7, NFKBIA, NICOL1, NMU, NNMT, NONO, NOP53, NPC1, NPC2, NREP, NRG1, OAZ1, OSBPL8, P4HB, PABPC1,
PABPC3, PALLD, PARK7, PARVA, PCBP2, PCLO, PCNA, PDCD10, PDGFC, PDIA3, PDP1, PDXK, PEBP1, PFDN5, PGM1, PGRMC2, PHACTR1, PHLDA1, PHPT1, PLP2, PNN, POLR2E, POLR2L, POMP, PPP6C,
PRDX2, PRSS23, PRSS55, PSMB4, PSMB7, PSMB8, PSMD4, PSMD8, PSME1, PSMG2, PTGR1, PTMA, PTTG1IP, PWP1, QARS, RAB31, RAB5IF, RABAC1, RBM7, RHOA, RHOB, RHOBTB3, ROMO1, RPL10, RPL12,
RPL13, RPL13A, RPL13AP5, RPL14, RPL14P1, RPL15, RPL18, RPL18AP3, RPL22L1, RPL28, RPL29, RPL3, RPL35, RPL35A, RPL36, RPL37, RPL39, RPL41, RPL7, RPL7A, RPL8, RPLP0, RPLP0-LIKE, RPLP2, RPN2,
RPS10, RPS14P3, RPS15, RPS16, RPS19, RPS20, RPS21, RPS23, RPS26, RPS27L, RPS5, RPS6, RPS9, RPSA, RTL8C, RTN4, RUNX2, RUVBL2, S100A13, SARAF, SCAND1, SDC2, SDCBP, SEC13, SEPTIN2,
SEPTIN9, SERF2, SET, SHISA5, SKP1, SLC44A5, SNHG6, SNRPD2, SNURF, SNX17, SPANXB1, SPCS1, SRP14, SRPX, SSR4, ST13, STAT1, STAU1, STUB1, SUMO2, SUMO3, SURF1, SURF4, TAGLN, TAX1BP3,
TBCA, TCF25, TENM2, TFPI2, TGFB1I1, TGFBR2, THBS1, TIMP1, TIMP2, TKT, TM4SF1, TMA7, TMED2, TMEM123, TMEM258, TMEM263, TMSB10, TPGS2, TPI1, TPM1, TPM4, TPT1, TRAM1, TRIM28, TRIR,
TSPAN5, TTC3, TUBA1A, TUBB, TUBB2A, TUBB3, TUBB4B, UBA52, UBE3C, UBXN6, UGCG, UQCR10, UQCR11, UQCRC1, UXT, VAT1, VCAN, VDAC3, VIM, VMP1, VPS35, WNT5A, YARS2, YBX3, YWHAB,
YWHAZ, ZBED11, ZFP36L1

Down-regulated or lower (519):
AKR1C3, UTP6, GARS1, HDGF, HINT3, RPS12, QNG1, DHX15, APLP2, TUFM, USP1, RPS7, RWDD1, MTHFD2, LIMA1, NDUFAF4, MYC, RAB34, KANSL2, EIF4H, TAF1D, U2AF1, DNAJC2, ROCK1, PFDN2,
FXR1, NBPF10, RBM8A, NDUFB4, PSMD3, STAG2, ACP1, STRA13, MRPL47, ATP5ME, PSMC1, CAPZA1, POLR3K, MPC2, ALDOA, HMGB1, ODC1, ZNF207, RPS14, CARS1, DEK, OCIAD1, SRI, PNPT1, GTF3C6,
NARS1, LOC151579, S100A11, RPS2, LOC402057, LOC440354, SMIM15, TRNP1, GMNN, SEM1, EIF3A, H3-3B, PSMA1, FTL, SCAF11, KTN1, ATP5MJ, HSPD1, VEGFA, NIBAN1, COPRS, SMC3, ENOPH1, PRKAR1A, YWHAZ,
SNRNP25, RNF135, PON2, BLVRA, LAMTOR5, UGT1A3, ID3, NBPF14, SLC7A5, TSPAN1, EIF5A, MT-CO3, LOC389831, PRDX3, RPF2, UQCRFS1, SCD, AATF, AK2, ME2, DENR, ASPH, SUB1, HSP90AB1, JTB,
CIRBP, NBPF11, AKR1C1, ECI1, HNRNPA1P10, PFKM, SNHG29, ATXN10, PSAT1, DHRS2, GAPDH, FARSB, TXNDC17, FGF2, XRCC6, TRA2B, PPA1, SSB, MT-CO2, ZNF410, CCT2, RPS20, ANXA1, SRSF3, EZR,
VDAC1P1, EIF2S3, IMPA2, HNRNPM, FAM162A, GLO1, PSMC5, TMEM192, EIF5B, AKR1B1, MITF, ZFAS1, ITGAE, ACSL3, PAIP2, TRMT5, MIEN1, SERPINE1, HLTF, DIP2B, PRPF8, ATP5PB, PSMB2, SRGAP2C, CSNK1A1,
LOC728026, UHMK1, PSG3, YME1L1, ETF1, PPIB, IGFBP3, MCMBP, DDIT3, GNAI3, ZNF706, CEBPZ, NME1, RHEB, HINT1, MCL1, DNAJB11, CYB5A, MBTPS2, CSDE1, VBP1, TXNDC12, DNAJC7, PITPNB, NDUFB2,
PFN1, PTP4A2, PDIA6, COL5A2, GCLC, SHLD2, HNRNPD, TUBA1B, YES1, CLPTM1L, CTAG1A, TRIM16, H2AZ1, CCT5, DAZAP2, MYO5B, DDX21, TPR, SLC3A2, SLC38A1, USP14, TUFT1, GTF3A, LARS1, LOC158376,
ATF1, TOMM6, RPS7P11, SAP18, C1QBP, PRSS3, LDHB, SMYD3, BLTP3A, FH, PRDX6, AIMP2, CSNK2B, RXYLT1, NT5C3A, YBX1, MKI67, RPAP3, EPRS1, CYCS, MTIF2, RPL10A, HSPA9, SARS1, SLC36A2,
TRAPPC4, PSMD11, PSG9, S100A2, CD164, HACD3, ATG12, YARS1, DDX39B, RPL7L1, S100A10, SMARCE1, ATP5MF, RPL21P16, SNORA64, UGDH, PSMB3, QPRT, CCT3, MRPS10, PSG6, HMGN2, CBX1, TRMT112, PGAM1,
HAX1, AARS1, EIF4A3, TWF1, NDUFV2, IARS1, PRDX1, SHOC2, OCIAD2, PSMA7, UPF3B, SNAPC5, HNRNPDL, OAT, ANP32B, FBL, UGT1A1, DIPK1A, ZCRB1, TMEM14B, MTX2, SLC25A5, GAS5, GGCT, PNO1,
BCLAF1, DKC1, TOP2A, SELENOT, CFAP251, CCAR1, HNRNPH1, DLD, SNRPG, ENSA, MT-ND2, PPP1R15B, C6orf62, USP45, PCNP, SPTBN1, RPS15A, CNBP, TPD52L1, TPT1, DBI, HMGB2, POLR2J, CLIP1, SNHG1,
RUMY1, SYNCRIP, CCZ1B, EIF2S1, EPB41L2, HSPA4, AJUBA, SLC38A2, ATP5F1B, BTG3, CTBP2, HNRNPC, RANBP9, ATF4, DAW1, KRT80, BOLA2B, PPIA, CKS1B, EIF5, MATR3, GDF15, FUS, CCT6A, RAC1,
RPL4, NXT2, BOLA3, BCCIP, MAPK9, PIR, DDIT4, RPL13A, ADD3, HNRNPK, GTSF1, METTL5, DCTPP1, RBM39, SBDSP1, NOP58, NUCLEOLIN, PAICS, NT5C3B, SUZ12, MALAT1, LOC92482, RNF145, SNX5, HNRNPU,
RPL5, KRTCAP2, AP3S1, SLC1A5, SNRPE, RACK1, MICOS10, ZNG1A, PSMA3, PHTF2, MT-CO1, ATP5F1C, TMEM14A, GULP1, C11orf58, DUT, RBBP7, SERBP1, U2SURP, IFRD1, JPT1, TAX1BP1, CCDC73, PCLAF, RSL1D1,
LITAF, ORMDL1, PSMD14, EIF4A1, ANO6, SEC62, HSD17B10, EIF3J, EEF1A1, HNRNPR, CYSTM1, HDDC2, RACGAP1, ZMYND11, GHITM, GDI2, NOL7, MARS1, PLS3, DYNLT1, GLRX3, PRPF40A, LRRFIP1, NIFK, ARF3,
SMNDC1, RANBP1, EIF2S2, UQCRC2, ATG101, AHDC1, VDAC1, BUB3, KRCC1, MRPS15, HMGN3, XPOT, RAN, TCEA1, CACYBP, BZW1, PTPRO, PIGP, NCOA7, ECI2, TREML4, SET, HNRNPA1, DCAF6, ARF6,
ENO1, KLHDC2, SLC30A1, DNAJA3, S100A4, KIF5B, SPP1, TYMS, TARS1, NOC3L, NGRN, SLC7A11, EIF1, LTAP1, PCMT1, PPIL1, HNRNPA3, SLC39A11, GADD45A, EEF1E1, TUBA1C, TMBIM4, PSMB1, GNAS, PSMA5,
TUG1, LARP4, MAPK6, TNFRSF12A, RARS1, SNX3, SENP6, ATP6V1C2, RRM2, RNPS1, TMBIM6, LOC643300, HSP90AA1, AKR1C2, TNPO1, PTP4A1, CENPF, EFTUD2, NQO1, TCERG1, AZIN1, KPNB1, PEG10, YWHAE, MRPL58,
GPATCH4, SRP19, TAF9, SNHG8, AFG3L2, NPM1, SLIRP, YWHAG, NQO2, TXNL4A, SRSF1, HNRNPA2B1, DIMT1, SEPHS2, ANP32E, TRIB3, RPL23A, PSMC2, TFG, TMEM106C, CLDND1, RPS3A, PSME3, MXI1, GRSF1,
SRP72, NUPR1, ASNS, MRPL3, NEAT1, VDAC2, ZCCHC7, CAV2, PDZK1, PAPOLA, NDUFC1, ANAPC16, PRMT1, ADSL, MRPS6, NDUFAB1, EGFR, MT-ATP6, ECHDC1
